Gene set: CPC009 HCC515 6H-BRD-K19724398-10.0
Species: Homo sapiens
Database: Enrichr library LINCS L1000 Chem Pert
Set type: genes differentially expressed after treatment with a drug or compound
Resource: https://clue.io/

Up-regulated or higher (79):
EPB41L2, EGLN1, PTPRF, ENSA, CLCN4, ATP9B, CA4, AMDHD2, WASHC4, DAG1, PLCB3, HNRNPA3, CEP68, BCL6, SPR, ZFP36, ACTB, NPTN, APRT, CRNKL1, HADHA, MIA2, ARHGAP19, C6orf62, DDX49,
CD44, ANKRD36BP2, ZNF451, GYG2, ANXA7, CLSPN, VIPAS39, HSPH1, EFR3B, CLU, MBNL2, CSGALNACT2, CYB5B, ACTG1, ACSL5, NOSIP, ARID1A, MPIG6B, ARG2, GUCY1B2, CLTB, GYS1, CASP6, KCNJ12, CPS1,
DDX4, CRAT, C2orf72, NREP, PHGDH, ASGR2, TCF12, HNRNPDL, ATP2A3, FAM13A, C2orf68, DDX19A, HHLA1, CCND3, HNRNPL, AKAP9, ADCY2, GTF2E2, UTP14A, CYFIP1, CACTIN, CRADD, REX1BD, HBS1L, ATP8A2,
ADO, MELK, SHB, RITA1

Down-regulated or lower (60):
- ABCD3 (ATP binding cassette subfamily D member 3)
- ACAA1 (acetyl-CoA acyltransferase 1)
- ADH5 (alcohol dehydrogenase 5 (class III), chi polypeptide)
- AP1S1 (adaptor related protein complex 1 subunit sigma 1)
- ARHGAP28 (Rho GTPase activating protein 28)
- ATP2B1 (ATPase plasma membrane Ca2+ transporting 1)
- AURKA (aurora kinase A)
- BLMH (bleomycin hydrolase)
- CACNA1A (calcium voltage-gated channel subunit alpha1 A)
- CACNA1I (calcium voltage-gated channel subunit alpha1 I)
- CARD10 (caspase recruitment domain family member 10)
- CARMIL1 (capping protein regulator and myosin 1 linker 1)
- CASP3 (caspase 3)
- CHL1 (cell adhesion molecule L1 like)
- COMT (catechol-O-methyltransferase)
- CUL9 (cullin 9)
- CYTH1 (cytohesin 1)
- DCAF6 (DDB1 and CUL4 associated factor 6)
- DLEC1 (DLEC1 cilia and flagella associated protein)
- DNAH6 (dynein axonemal heavy chain 6)
- DNASE2 (deoxyribonuclease 2, lysosomal)
- DTNA (dystrobrevin alpha)
- DTX2 (deltex E3 ubiquitin ligase 2)
- ERC2 (ELKS/RAB6-interacting/CAST family member 2)
- FAM149B1 (family with sequence similarity 149 member B1)
- FBXO11 (F-box protein 11)
- FGF14 (fibroblast growth factor 14)
- FRZB (frizzled related protein)
- HAVCR1 (hepatitis A virus cellular receptor 1)
- HERPUD1 (homocysteine inducible ER protein with ubiquitin like domain 1)
- IL17RC (interleukin 17 receptor C)
- KIF14 (kinesin family member 14)
- MARK1 (microtubule affinity regulating kinase 1)
- MLN (motilin)
- NPRL3 (NPR3 like, GATOR1 complex subunit)
- NR3C1 (nuclear receptor subfamily 3 group C member 1)
- NR3C2 (nuclear receptor subfamily 3 group C member 2)
- NRSN2 (neurensin 2)
- NRTN (neurturin)
- NTRK2 (neurotrophic receptor tyrosine kinase 2)
- NUMA1 (nuclear mitotic apparatus protein 1)
- OGFRL1 (opioid growth factor receptor like 1)
- PHKB (phosphorylase kinase regulatory subunit beta)
- PIN1 (peptidylprolyl cis/trans isomerase, NIMA-interacting 1)
- PLPBP (pyridoxal phosphate binding protein)
- PPP1R14B (protein phosphatase 1 regulatory inhibitor subunit 14B)
- PSD4 (pleckstrin and Sec7 domain containing 4)
- RECK (reversion inducing cysteine rich protein with kazal motifs)
- SIGLEC7 (sialic acid binding Ig like lectin 7)
- SLC22A1 (solute carrier family 22 member 1)
- SMNDC1 (survival motor neuron domain containing 1)
- SOS2 (SOS Ras/Rho guanine nucleotide exchange factor 2)
- SPAG7 (sperm associated antigen 7)
- STAT5B (signal transducer and activator of transcription 5B)
- TADA3 (transcriptional adaptor 3)
- TRPM3 (transient receptor potential cation channel subfamily M member 3)
- URI1 (URI1 prefoldin like chaperone)
- XBP1 (X-box binding protein 1)
- XPNPEP2 (X-prolyl aminopeptidase 2)
- ZSCAN12 (zinc finger and SCAN domain containing 12)
